# GTF2B

Organism: Homo sapiens
Source: CM4AI KOLF21J CRISPRi Gene Perturbation Atlas, Harmonizome

Up-regulated genes (203):
AAK1, ABAT, ACTR10, ADA2, ADCY1, AFF3, AGO2, AKR1E2, ALG9, ALKBH4, ALPL, ALS2, AMZ1, ANTKMT, AOPEP, APC, APELA, ARMC9, ATF2, ATG5, ATM, BACH1, BAG5, BLMH, BTBD9,
C9orf85, CALB1, CAMKV, CCDC142, CDK5RAP2, CDKN1B, CEP89, CFL2, CHAC2, CHUK, CIB2, CIBAR1, CIZ1, CMTR2, CNOT7, COG8, COX15, CRMP1, CST3, DARS2, DCBLD2, DCP1B, DCPS, DDHD1, DGLUCY,
DLGAP2, DNA2, DNAJC16, DNTTIP1, DYNC2I1, EFCAB13, EIF4G2, ENPP1, EZH2, FAM114A2, FANCM, FARSB, FLNB, FLYWCH2, FXN, GALNT18, GIT1, GLI3, GNAL, GNB2, GPATCH8, GRIA1, GRIN2B, H1-4, HARBI1,
HEATR3, HSDL2, IAH1, IFNGR2, IFT46, INF2, INPP5D, INPPL1, ITPK1, JKAMP, KATNAL2, KDM5C, KIF13B, KIF1A, KLHL28, KLHL4, KNSTRN, KRAS, LNPEP, LRP12, LZTS2, MAD1L1, MAEA, MAP3K1, MAPK3,
MAPK4, MDGA2, MEGF10, MICOS13, MIMS2, MRFAP1L2, MROH1, MRPS21, MTX3, MYO18A, N4BP2L1, N4BP3, NAV3, NCBP1, NEK1, NIF3L1, NIPSNAP1, NLGN1, OIP5, OSBPL2, PACS1, PATZ1, PDS5B, PEF1, PIK3C2B,
PLEKHA5, PNRC1, POLD4, POU2F2, PPP2R1A, PRIM1, PRKD3, PSMC3IP, PTCD2, PTER, PXMP2, QSOX1, RAB23, RABGAP1, RALGAPA2, RBM15, RGPD1, RHBDD1, RRP9, RTN4IP1, SACK1H, SAP130, SCAMP3, SEMA6A, SET,
SGK3, SGPL1, SLC7A6OS, SLF2, SMIM19, SNRNP200, SNX10, SPIN4, SPINK5, SPRED1, SPTY2D1, STX1B, TAF15, TBC1D16, TBC1D32, TBC1D9B, TBCC, TDG, TDRD3, TERF2, TESK2, THAP12, THBS2, TMEM35B, TMEM63B,
TMEM68, TMX1, TMX3, TNFAIP8L2-SCNM1, TRAFD1, TRIM26, TSC2, TSEN34, TTK, TUBD1, UNC5C, UTP25, VPS13C, WFDC2, ZBTB39, ZC3H12C, ZC3H6, ZFAND1, ZFX, ZKSCAN5, ZNF506, ZNF592, ZNF669, ZNF689, ZNF749,
ZNF75A, ZNF780A, ZPR1
